# Microglial A20 Gatekeeper Cns GSE123033 1

Organism: Mus musculus
Source: Enrichr library RNAseq Automatic GEO Signatures Mouse
Set type: genes differentially expressed between conditions of a GEO RNA-seq study

Up-regulated or higher (250):
Gm10275, Tspo, Rpl24, Fgr, Gm10163, Lag3, Ifit3b, Phf11a, Rpl4, Osm, Rpl3, Fcgr4, Tmem106a, Rpl37, Rps16, Rpl35, Eif3e, H2-T22, Cd63, Ifi27l2a, Isg15, P2rx4, Ctsz, Dnaaf3, H2-T23,
Cd22, Ehd1, Igbp1, St14, Smc4, Slamf6, Psmb8, Fxyd5, Birc3, Oas1g, Rpl36a, Psmb9, Rpl31-ps8, Slc39a4, Oasl1, Gbp2, Rps2, Vars1, Oasl2, Ifit1, Ccl12, H2-Q7, Cp, Vim, Trim12a,
Rpl32, Cfb, Enpp5, Ly9, Rsad2, Rps23, Itgax, Cd69, Bcl2a1d, Ifi30, Rps16-ps2, Rps25, Ccdc86, Ifi211, Rps15a, H2-Q6, Il2rg, Plpp2, Tspan32, Clic4, Rps7-ps3, Rpl19, Epsti1, Tnfsf13b, Cybb,
Dhx58, Rps11, Rpl30, Rps9, Ddx60, Tap1, Tank, Cxcl10, Rps3, Irf7, Ifi204, Ifitm3, Rpl21, Rps3a1, Rpl22l1, Zfas1, Uba52, Arl5c, Eef1a1, H2-Oa, Npc2, Rps27, Fgl2, Psme2, Naca,
Sp100, Pex16, Rps28, Ccl5, P3h3, Lyz2, H2-M3, H2-K1, Cst7, Gm9794, Gm6548, C4b, Haao, Bcl2a1a, Treml6, Cd52, Ly6a, Cd274, Gm15427, Rps6-ps4, Selenow, Ctss, Lgals3bp, Gm9843, Relb,
Ly6e, Ifit2, Tpt1-ps3, Rpl39, Gpr162, Rps8, Rps5, Npm1, AB124611, Rpl10a, Rps6, Rps26, Anxa5, Usp18, Ftl1, Slfn9, Ms4a4c, Adap1, Ifitm2, Tgtp2, Rpl26, Rpl7a, Eif2ak2, Scimp, Hebp1,
Trex1, Rack1, Nme2, Rpl35rt, Oas1a, Slfn2, Amdhd2, Rpl6, Bst2, Icosl, Cox6a2, Rpl37rt, Rpl27a, Cxcl16, Ms4a6c, Mif, Phf11b, Cd72, Igsf6, Rpl10, Rab20, Ifi209, Rps18, Rtp4, Rhbdf2,
Stxbp2, Cd48, Iigp1c, Phf11d, Pilra, Gpr65, Apobec1, Pold4, Sema4a, Rpl12, Eef1b2, Fam89a, Rpl9, Rplp1, Aif1, Rpl27-ps3, Ifit3, Sp110, H2-Q5, Slamf9, Pld4, Rpl17, Tor3a, Bcl3, Rpl41,
St8sia1, Fth1, Il1b, Xaf1, Gm4149, Rps19, B2m, Cd40, Rps24, Rasa4, Ccl2, Chst2, Rpl10a-ps1, Ralgds, C2, Pirb, Rps27a, Slc2a6, Vcam1, Zbp1, Psme1, H2-Ab1, Smim3, Treml2, Ifi35,
C3, Rpl36a-ps2, Cd74, Hspe1, Rtcb, Rps20, Chst1, Rpl39-ps1, Rpl11, Rps14, Gpr84, Plac8, H2-D1, Rpl27, Gbp3, Pltp, Ctsh, Rpl37a, H2-Q4, Rpl28-ps1, Axl, Uba52rt, Gm7536, Slamf8, Hcar2

Down-regulated or lower (250):
2510009E07Rik, 4833439L19Rik, Aak1, Abcd3, Abcg2, Abi2, Abl1, Abl2, Adamts16, Adcy9, Adgra3, Amigo1, Ank, Arap3, Arhgap31, Arhgef10l, Arhgef40, Arl15, Armcx2, Armcx3, Armh3, Arsb, Arvcf, Asxl1, Atp8b1,
Bank1, Bcl2l11, Bsn, Cass4, Cbfa2t3, Ccdc162, Ccdc85c, Ccl6, Cd164, Cd276, Cdk5r1, Cep68, Chn2, Chsy1, Cilk1, Ckap4, Clcn3, Clcn5, Cln8, Cmtm6, Crat, Creb3l2, Crtc3, Csmd3, Cx3cr1,
Dennd2c, Dexi, Dip2b, Dnaja4, Dpy19l3, Dusp6, E2f3, Edem1, Eef2k, Eeig2, Efnb1, Enc1, Endod1, Engase, Entpd1, Hlf, Ephb3, Epn2, Ets1, Evi5, Exog, Fchsd2, Fcrl2, Fhip2a, Fkbp14,
Fli1, Frmd8, Fscn1, FUT10, Fzd4, Gab1, Galnt10, Galnt12, Galnt4, Gm13889, Gm15387, Golm1, Gp9, Gpd1, Gphn, Gpr155, Gpr157, Gpr165, Gpr34, Gprasp1, Gprasp2, Gsk3b, Gtf3c4, Hbegf, Hnmt,
Hpgd, Hus1, Il6st, Ip6k1, Itga6, Itga9, Itgav, Itgb3, Itpripl1, Jag2, Jam2, Jam3, Jup, Kcnk12, Kctd12, Khdrbs3, Kitl, Klhdc8b, Klhl23, Kpnb1, Lamb2, Lbr, Lonrf3, Lrba, Lrrc75a,
Man1c1, Man2a2, Map3k2, Mbnl2, Med12l, Mex3b, Mfap3, Mindy2, Mmgt1, Mmp15, Mmp28, Mtss1, Mycl, Myo18b, Ncoa4, Ncs1, Ndc1, Neo1, Nhsl2, Nid2, Notch4, Nr2c2, Nr2f6, Nrarp, Numb,
P2ry10b, P2ry12, P2ry13, Pacsin1, Pafah1b1, Pcdhga5, Pcdhgb2, Pcdhgb4, Pcgf3, Pde2a, Pdlim5, Peak1, Pear1, Peg10, Plxna4, Pnp, Ppm1e, Ppm1l, Prkca, Prkx, Prpsap2, Pten, Pxn, Qki, Qser1,
Rab31, Rab39a, Rab6b, Rac3, Ralgps1, Ralgps2, Rap2a, Rapgef5, Rcbtb2, Rdh10, Rgs7bp, Rnf150, Rrp1b, S1pr1, S1pr2, Sall2, Scd2, Sec24d, Selenoi, Sema4b, Sema6d, Sesn1, Sft2d2, Sgms1, Sh3bgrl2,
Sh3bp5, Slc24a3, Slc25a37, Slc2a5, Slc38a6, Slc39a10, Slc39a3, Slc40a1, Slc44a2, Slc5a10, Slc7a8, Slco2b1, Smad3, Smad5, Smim10l2a, Spart, St8sia4, Stab1, Stard8, Stau2, Stxbp5, Tada2b, Tal1, Tbc1d4, Tef,
Tes, Tgfbr1, Tgfbrap1, Thbs2, Tlr5, Tm6sf1, Tmc7, Tmem204, Tmem64, Tspan14, Tspan5, Tuba1a, Tubb2b, Upk1b, Vsir, Washc4, Yes1, Ykt6, Zfp189, Zfp324, Zfp703, Zfp715, Zfpm1, Zfyve9, Zswim5

Study: GSE123033
